Organism: Homo sapiens
Source: Enrichr library LINCS L1000 Chem Pert
Set type: genes differentially expressed after treatment with a drug or compound
Resource: https://clue.io/

Up-regulated or higher (17):
- AGXT (alanine--glyoxylate aminotransferase)
- ARTN (artemin)
- ATP6V0C (ATPase H+ transporting V0 subunit c)
- AURKA (aurora kinase A)
- CAPRIN2 (caprin family member 2)
- CD55 (CD55 molecule (Cromer blood group))
- CD7 (CD7 molecule)
- CDC14B (cell division cycle 14B)
- COPE (coat protein complex I subunit epsilon)
- CXCR1 (C-X-C motif chemokine receptor 1)
- DERA (deoxyribose-phosphate aldolase)
- ENPP1 (ectonucleotide pyrophosphatase/phosphodiesterase 1)
- ERG (ETS transcription factor ERG)
- ERG28 (ergosterol biosynthesis 28 homolog)
- FMO2 (flavin containing dimethylaniline monoxygenase 2)
- FN1 (fibronectin 1)
- TMEM230 (transmembrane protein 230)

Down-regulated or lower (12):
AASS, ITPR1, IFNA14, IDS, SMYD3, CLEC1B, KAZN, HTR5A, ALDH9A1, ALDOA, IGFALS, BIRC3

Gene set: CPC013 VCAP 6H-km 03439-10.0
